Organism: Homo sapiens
Source: Enrichr library LINCS L1000 Chem Pert
Set type: genes differentially expressed after treatment with a drug or compound
Resource: https://clue.io/

Up-regulated or higher (50):
- SIGLEC8 (sialic acid binding Ig like lectin 8)
- SOS2 (SOS Ras/Rho guanine nucleotide exchange factor 2)
- PMP22 (peripheral myelin protein 22)
- PRPF18 (pre-mRNA processing factor 18)
- BAG3 (BAG cochaperone 3)
- NR4A3 (nuclear receptor subfamily 4 group A member 3)
- PCLAF (PCNA clamp associated factor)
- ADCY9 (adenylate cyclase 9)
- BTF3P11 (basic transcription factor 3 pseudogene 11)
- KIF22 (kinesin family member 22)
- IL16 (interleukin 16)
- CEP57 (centrosomal protein 57)
- KDM4A (lysine demethylase 4A)
- NR2F6 (nuclear receptor subfamily 2 group F member 6)
- CTNND1 (catenin delta 1)
- CASP1 (caspase 1)
- NSUN6 (NOP2/Sun RNA methyltransferase 6)
- APRT (adenine phosphoribosyltransferase)
- IFT74 (intraflagellar transport 74)
- PMPCA (peptidase, mitochondrial processing subunit alpha)
- CEP76 (centrosomal protein 76)
- FAM234B (family with sequence similarity 234 member B)
- AAGAB (alpha and gamma adaptin binding protein)
- MARS1 (methionyl-tRNA synthetase 1)
- ALDH3A2 (aldehyde dehydrogenase 3 family member A2)
- ATP2B2 (ATPase plasma membrane Ca2+ transporting 2)
- TRPM3 (transient receptor potential cation channel subfamily M member 3)
- ST3GAL6 (ST3 beta-galactoside alpha-2,3-sialyltransferase 6)
- TMED10 (transmembrane p24 trafficking protein 10)
- DLEC1 (DLEC1 cilia and flagella associated protein)
- ARL4A (ARF like GTPase 4A)
- CCDC40 (coiled-coil domain 40 molecular ruler complex subunit)
- COLGALT2 (collagen beta(1-O)galactosyltransferase 2)
- ITGB3 (integrin subunit beta 3)
- IFT122 (intraflagellar transport 122)
- NRIP3 (nuclear receptor interacting protein 3)
- NR0B2 (nuclear receptor subfamily 0 group B member 2)
- MSX1 (msh homeobox 1)
- KCNK5 (potassium two pore domain channel subfamily K member 5)
- ALDH18A1 (aldehyde dehydrogenase 18 family member A1)
- ABCD3 (ATP binding cassette subfamily D member 3)
- CORO1A (coronin 1A)
- IFNA2 (interferon alpha 2)
- NPBWR2 (neuropeptides B and W receptor 2)
- PNLIPRP2 (pancreatic lipase related protein 2 (gene/pseudogene))
- DECR2 (2,4-dienoyl-CoA reductase 2)
- NR0B1 (nuclear receptor subfamily 0 group B member 1)
- SLC27A3 (solute carrier family 27 member 3)
- SEC63 (SEC63 protein translocation regulator)
- FBXO9 (F-box protein 9)

Down-regulated or lower (34):
AK2, ADCY2, ITCH, NMT1, COL19A1, TAF6, BBX, STK10, DNAI2, CAPG, NALF2, ANXA2P2, GYG2, CXCR3, ATF4, CUL4B, ASXL2, ARHGAP25, FGA, ATF7IP, AHNAK, PSMA7, ZNF862, CACNA1I, ABCA5,
BAHD1, ATG12, CTNNA1, TCF12, BRCA1, ADGRB1, CASP10, SLC25A46, CALU

Gene list: CPC009 A549 6H-BRD-K35858371-10.0
